Gene set: LPHN1 knockdown 96h MCF7
Species: Homo sapiens
Database: Enrichr library L1000 Kinase and GPCR Perturbations
Set type: genes differentially expressed after knockdown, knockout, mutation or overexpression of the named gene
Resource: https://clue.io/

Up-regulated or higher (300):
ABCD1, ACACB, ACP1, ACTL7A, ACTL7B, ADARB2, ADIPOR1, ADRA2C, AGPAT4, AHNAK2, AKAP4, AMPD3, ANGPTL7, ANKRD7, AP1S1, APOO, ARNT, ASCL3, ASH1L, ATXN7L1, B9D2, BAG2, BAIAP3, BEGAIN, BICRAL,
BMP6, BRAF, BRD8, BTNL3, C22orf31, C4BPA, CA5BP1, CABP2, CANT1, CASP2, CBR1, CCDC70, CCDC90B, CCNA1, CCNB1IP1, CCZ1, CDH20, CDKL2, CDX4, CELA3A, CEP164, CGREF1, CHRD, CHRNA4, CLEC3B,
CMKLR2, CNTFR, COG2, COMMD4, COPS2, COPS5, COQ8B, COX7A2L, CPS1-IT1, CRYBB3, CRYZ, CSF2RA, CSH2, CST8, CTAGE1, CTPS2, CTRB2, CYP2B7P, DDX4, DDX49, DGUOK, DNAAF8, DNAJC12, DPY19L1P1, DTX2P1-UPK3BP1-PMS2P11,
DUX4L8, EEF1A1, EEIG1, EIF2B5, EIF3M, ERCC2, ESRRG, ETFB, FAM86C1P, FDFT1, FGF8, FLCN, FNDC11, FOXD3, GABPA, GATA1, GFOD1, GFRA2, GGTLC2, GHRHR, GJA3, GNRH2, GOLGA6A, GOT1, GP1BB,
GPATCH8, GPER1, GPR135, GPR27, GPR68, GSTM5, GUCA1A, H1-1, H2AC18, H2AP, H2BC12, H2BC12L, H2BC6, H4C7, HCG9, HDAC2, HIGD1A, HMGN5, HNF4A, HOXA5, HOXA6, HOXB9, HOXD9, HRC, HS3ST3B1,
IGLL1, IL17RC, INSIG1, INTS3, IQCK, IRGC, IZUMO4, JAM2, JUND, KCNH1, KCNH4, KCNJ10, KCNJ9, KCNK5, KCNQ4, KIR3DS1, KLC2, KMT2D, KPNA2, KRT19P2, L1CAM, LCN1, LGALS13, LGI2, LMX1B,
LOC100131532, LOC440792, LOC647070, LRCH1, LRIT1, LRP2BP, MACF1, MAFK, MAP2K6, MAP3K19, MARCHF5, MCOLN1, MED16, MED24, MEF2D, MEOX1, MIA, MKS1, MMACHC, MMD, MMP1, MOSPD2, MPC2, MRNIP, MRPL22,
MRPL58, MRPS16, MRTFA, MTHFR, NAA11, NAGLU, NAPG, NDOR1, NFIL3, NOS1, NR3C1, NXPH3, OGDHL, OPA3, OR2F1, OXA1L, OXT, PALM, PAQR6, PAX1, PCDHA5, PCOLCE2, PDLIM4, PEX2, PGAP2,
PGK2, PI4K2A, PLA2G1B, PLEKHG3, POM121L2, PPP2R5A, PPY2P, PRDM8, PRKCG, PRLR, PRPS1L1, PRUNE1, PSMB4, PSMB8, PTGER1, RAB35, RAB4B, RARB, RBM28, RBMXL2, RBP4, RFX1, RNF146, RPA4, RPGRIP1,
RPL23, RPS10, RPS18, RPS2P45, RPS3A, RPS6, RPS6KB2, RTCA, RXYLT1, SAFB, SAP30L, SCNN1D, SENP2, SGCB, SIGLEC5, SLC13A1, SLC18A3, SLC25A17, SLC25A38, SLC25A4, SLC26A1, SLC38A12, SLC50A1, SLC6A7, SMIM14,
SMR3A, SNAPC5, SNRNP40, SNX2, SOCS7, SOX1, SPART, SPHK2, ST8SIA2, STEAP4, STN1, SUSD6, TAF7L, TECTA, TEX28, THAP3, THRA, TIAM2, TLE6, TMEM11, TNFRSF14, TOGARAM1, TOMM22, TRAPPC6A, TREH,
TREX1, TSHZ2, TTLL7, TUB, TUBA8, UAP1, UBL4A, UNC50, USP2, USP29, VPREB1, VPS53, WDR25, XPNPEP3, YIPF2, ZBTB7B, ZC3H7B, ZER1, ZMAT5, ZNF324, ZNF35, ZNF614, ZNF688, ZNF839, ZNRF4

Down-regulated or lower (300):
CNOT2, SLC19A4P, UTY, AP3B1, IFT46, ELF4, NUP85, PHLPP1, PRSS1, ANKRD34C, SF3A3, NPEPL1, GON4L, RS1, RFX3, ABCF1, FAT2, TTTY14, C8ORF60, PLSCR3, AIPL1, SLC9A7, KRT35, P2RX3, MAP4K5,
SEPTIN8, APOC4, TFF1, MAGEB1, MAP3K3, TTBK2, TNFRSF10B, DRG1, ADRA1A, SETD4, PSME1, RPIA, AGFG1, METTL16, TAF1B, NSFL1C, NOX3, PHOX2B, LRRC75B, AP2S1, C8A, TMEM238L, TMED10, NYNRIN, EMILIN2,
GDF3, ICAM1, NFKB2, SPACA1, C1QL1, SRRD, NF1, MICALL2, SLC25A30, TUBGCP5, NDST3, NECTIN3, CADM4, TCP10L3, EIF4G1, LRRC40, IFNA4, WASHC5, KCMF1, MAGEB3, LOC100130354, IGSF9B, MPHOSPH9, LOC100506168, TXNRD2,
ITGB1BP2, ADGRA2, EXT1, PPP1R16B, DCAF13, CCAR2, GPATCH2L, ARID4B, HTR3B, TOR4A, PRKCD, MGAT4B, SUSD5, GIMAP6, RASA3, P2RX6, MCM3AP, MAP4K2, OPN1SW, CTNNAL1, GAS8-AS1, MPP3, MRE11, NSUN7, OMD,
NPAT, NUP205, GNL3LP1, KPNA5, APEX2, PCBP2, PLEKHA8P1, NCAM2, ZNF780B, HERC3, PRO2012, PPP1R14D, TMEM109, FABP2, MBL2, LINC00574, LPAR2, CCT2, USH2A, CNTN1, RTF2, KRTAP2-4, WRNIP1, NCOR1, ASCC3,
TOPBP1, G6PC2, MYO1C, TNKS, PDE9A, TCF3, GABRA4, PLSCR1, ABO, ASIC1, NOC2L, OGFOD3, DOCK6, ACVRL1, PCDH11X, GNL1, KMT2A, EOGT, BMP2K, LOC51145, HGH1, PSMC2, JPT2, KRTAP4-7, BPNT1,
PDIA4, TNFRSF11A, WDR45B, GRM7, R3HCC1, LOC441601, SOS2, HNRNPA3, MMP16, BICD1, STK25, CNN2, NFKBIE, USP53, SART1, C3orf36, ITIH4, PAPOLG, FGF5, FNDC4, C13ORF41, CTDSPL, KRT13, PTGS2, LRRC41,
USP39, CXADR, MAP3K8, CCDC28B, CRISP1, TRMT9B, MYEF2, PCNX2, KLF11, FBXO40, RGP1, DMC1, SOCS3, RNF17, RND3, LRRTM2, RBM26, DGCR8, CENPB, NIN, ARHGEF26, EMC1, ATG9A, FIP1L1, IFNA14,
PFDN1, B3GNT3, TRAF2, NTNG1, EXO1, IFNA10, DIS3, ZNF157, CRYBB2P1, MED6, RPL13, SETD5, CAMK1G, TBC1D9B, LOC729164, ZMYM4, RAC1, CER1, TAAR2, MTERF4, MRPL44, PURG, SMIM2, CAMSAP2, USP49,
CAPN10, MYRF, OR1A1, LPCAT3, GP6, MAGEC1, SORBS3, CACNA1G, TEX12, TYRO3, CDH8, IRGQ, NR2C1, OR11A1, NPDC1, TIPRL, KCNV2, RTF1, GINS1, KRT8P12, CHD1L, ELAC1, ZNF41, IL3, GRN,
IL2, FAM186A, MLEC, TRPC4, GALR1, KCNQ1DN, HACD3, KCTD3, ADIPOQ, CNTNAP3B, PCCB, FGF2, PROC, LOC100093698, NUFIP1, COLEC10, SHPK, AQP9, DHX9, RAD54B, HOXC13, FANCG, MVB12B, ISCA1, FBL,
ZNF154, TAF4, CCNT2, STAT5B, OR6A2, AKAP13, SMAD3, EFS, COL4A3, P4HB, PSMC3, ITGB5, OR12D3, REM1, BPI, SLC38A1, SLC24A2, FHL3, SORCS3, RPS6KA6, CTDSP2, SMYD5, MORC3, F10, ZNF257
